Organism: Homo sapiens
Source: Harmonizome dataset Tahoe Therapeutics Tahoe 100M Perturbation Atlas
Set type: drug perturbation
Association: gene-drug perturbation associations by differential expression of gene following drug perturbation
Measurement: gene expression by RNA-seq

Increased expression (100):
HSPA5, LMO7, SPTBN1, GFPT1, MYOF, CTBP2, SMAD3, SEPTIN9, SEL1L, TIPARP, GCLC, LURAP1L, CTNNA1, CAPN8, SLC7A11, NCEH1, GDA, HSP90B1, NEDD4L, KLHL29, ASAP2, HYOU1, ASPH, TXNRD1, RBM39,
GALNT5, TPT1, DNAJC3, AGR2, INTS6, LHFPL2, LRRTM4, FNDC3B, MGAM2, GOLGB1, OGA, TJP1, SLC38A2, ATP11A, ARHGAP26, CDK13, TTC3, KCNIP4, MEF2A, MB21D2, CLTC, GULP1, ADGRF1, PARP4, RAB10,
NFAT5, MBNL2, ZKSCAN1, TOX3, ATXN1, LIPH, CEMIP2, OSBPL10, RTN3, SOS1, RCOR1, TCF12, SMURF2, ECT2, FTH1, LOC102724023, SQSTM1, BIRC6, DDX6, RBM47, MED13, TNFRSF21, TRA2A, RAB1A, ZNF75D,
TMEM123, USP9X, STX3, PDIA4, FNIP1, PRG2, KLF5, RRBP1, ZBTB44, DDX3X, N4BP2L2, GAREM1, MAGT1, CAMTA1, BAIAP2L1, RPS6KA2, ZC3H11A, CANX, LAMA4, NDEL1, SEC31A, AHNAK, STX5, PIP5K1B, NFE2L2

Decreased expression (100):
NPSR1 CEMIP CEACAM5 GMDS MAML2 RPS6 FRMD5 GPRC5A FLNB RPL35A EHBP1 HSD17B12 SCD CALR PTMA FAT1 ITGB4 RPL23 GAPDH IFI27 B2M POTEF HSP90AB1 VEGFA RPS3
HMGCS1 SREBF2 RAD51B INSIG1 CEACAM6 EZR EMP1 NDRG1 PKM KRT18 S100A11 KRT19 TMCC1 ACTN4 RPS19 CD46 EGLN3 ZNF292 C6orf132 FOS TMSB10 AUTS2 HLA-A IL1RAP S100A6
COBL P4HA1 KRT8 LIMA1 PABPC1 HMGA1 RPS12 ACACA IFI6 NCOR2 ACSL1 RPL26 EEF1G CLDN4 S100P LPP TBL1XR1 RPS8 RPS25 FDFT1 RPL12 ACSL3 SERPINB1 BCL2L1 CTNNB1
VCL ADAM9 EGR1 SLC2A1 ERO1A TRPS1 HSP90AA1 HNRNPA2B1 S100A10 ARHGAP6 TPM3 RPL35 PFN1 RPL37A LAMA5 MTHFD1L MKI67 KDM4C RPL27 ABHD2 TPI1 S100A9 PPDPF EXOC4 TPM4

Gene list: Quinestrol_KATO III
Quinestrol perturbation in KATO III cell line (Tahoe Therapeutics)
